Set: CRCGN016_MCF10A.WT.HP_24H:K14
Species: Homo sapiens
Database: Harmonizome dataset Carcinogenome Chemical Perturbation Carcinogenicity Signatures
Description: 1,2-dibromo-3-chloropropane 33.1 um perturbation at 24 h in MCF10A.WT.HP (Carcinogenome)
Set type: small molecule perturbation
Association: gene-small molecule perturbation associations by differential expression of gene following small molecule perturbation
Measurement: gene expression by L1000 assay

Increased expression (11):
- CASP2 (caspase 2)
- OLFML2B (olfactomedin like 2B)
- MTA2 (metastasis associated 1 family member 2)
- FBXL12 (F-box and leucine rich repeat protein 12)
- NUTF2 (nuclear transport factor 2)
- COQ8A (coenzyme Q8A)
- COMP (cartilage oligomeric matrix protein)
- SSR3 (signal sequence receptor subunit 3)
- BRCA1 (BRCA1 DNA repair associated)
- RBBP5 (RB binding protein 5, histone lysine methyltransferase complex subunit)
- EIF2S3 (eukaryotic translation initiation factor 2 subunit gamma)

Decreased expression (8):
- BASP1 (brain abundant membrane attached signal protein 1)
- GDF15 (growth differentiation factor 15)
- HMG20B (high mobility group 20B)
- RNF167 (ring finger protein 167)
- CANT1 (calcium activated nucleotidase 1)
- BID (BH3 interacting domain death agonist)
- PIK3C2B (phosphatidylinositol-4-phosphate 3-kinase catalytic subunit type 2 beta)
- SGK1 (serum/glucocorticoid regulated kinase 1)
